Organism: Homo sapiens
Source: Harmonizome dataset Tahoe Therapeutics Tahoe 100M Perturbation Atlas
Set type: drug perturbation
Association: gene-drug perturbation associations by differential expression of gene following drug perturbation
Measurement: gene expression by RNA-seq

Increased expression (100):
MYH9 INTS6 HNRNPA2B1 HSP90AB1 DIAPH3 SLC12A8 SLIT2 ASPH TLE4 GLS2 ZSWIM6 CALR ABTB2 CANX SET NPM1 PCBP2 COL7A1 SPAG9 SFPQ MCL1 APLP2 ATXN1 MBNL1 MBNL2
PKM DSCAM SMAD3 TMEM178B APP PPP1R15A CRIM1 TUFT1 FLNA EIF4G1 DIPK2A FNDC3B DYNC1H1 COL5A1 DNAJA1 PLEC PTPRG USP9X UBAP2 PRELID2 DST C6orf62 HNRNPA1 STC2 THBS1
SLC2A3 KRT8 NEDD4L HNRNPA3 HUWE1 LHFPL6 SFTPA2 NASP MYL6 SPTAN1 HIVEP2 HSPH1 TEAD1 PPP1R10 NR6A1 YWHAG DNAJC5 RNF213 SPTBN1 LDHA LIMA1 NABP1 SOD2 MLPH PPP6R3
HNRNPH1 PRKCA IGF1R TPM3 SDC4 FNIP1 SAMD4A NCOR2 TSC22D2 PABPC1 UAP1 ANKRD33B ADAM32 LRMDA PICALM TXNRD1 SDK1 HERC4 WNK1 SQSTM1 DDX3X EZR CNOT1 CEMIP2 GBE1

Decreased expression (100):
- SERPINE1 (serpin family E member 1)
- GAPDH (glyceraldehyde-3-phosphate dehydrogenase)
- IGFBP3 (insulin like growth factor binding protein 3)
- MT2A (metallothionein 2A)
- FN1 (fibronectin 1)
- ABI3BP (ABI family member 3 binding protein)
- AKAP12 (A-kinase anchoring protein 12)
- CD44 (CD44 molecule (IN blood group))
- NDRG1 (N-myc downstream regulated 1)
- VIM (vimentin)
- HLA-B (major histocompatibility complex, class I, B)
- F3 (coagulation factor III, tissue factor)
- ANXA2 (annexin A2)
- EXT1 (exostosin glycosyltransferase 1)
- SMURF2 (SMAD specific E3 ubiquitin protein ligase 2)
- RAI14 (retinoic acid induced 14)
- FTH1 (ferritin heavy chain 1)
- ACTG1 (actin gamma 1)
- TMSB10 (thymosin beta 10)
- TPT1 (tumor protein, translationally-controlled 1)
- FTL (ferritin light chain)
- OSMR (oncostatin M receptor)
- RPS6 (ribosomal protein S6)
- ELL2 (elongation factor for RNA polymerase II 2)
- PALM2AKAP2 (PALM2 and AKAP2 fusion)
- ERBIN (erbb2 interacting protein)
- SIPA1L3 (signal induced proliferation associated 1 like 3)
- PHLDB2 (pleckstrin homology like domain family B member 2)
- RPL35A (ribosomal protein L35a)
- DEK (DEK proto-oncogene)
- MT1X (metallothionein 1X)
- NALF1 (NALCN channel auxiliary factor 1)
- MARCKS (myristoylated alanine rich protein kinase C substrate)
- ADM (adrenomedullin)
- CAVIN1 (caveolae associated protein 1)
- YWHAB (tyrosine 3-monooxygenase/tryptophan 5-monooxygenase activation protein beta)
- KPNB1 (karyopherin subunit beta 1)
- PHACTR1 (phosphatase and actin regulator 1)
- NAMPT (nicotinamide phosphoribosyltransferase)
- TMSB4X (thymosin beta 4 X-linked)
- S100A10 (S100 calcium binding protein A10)
- LOX (lysyl oxidase)
- GNAS (GNAS complex locus)
- DLG1 (discs large MAGUK scaffold protein 1)
- ZMYND8 (zinc finger MYND-type containing 8)
- SRGAP1 (SLIT-ROBO Rho GTPase activating protein 1)
- RPS8 (ribosomal protein S8)
- DCBLD2 (discoidin, CUB and LCCL domain containing 2)
- ARFGEF2 (ARF guanine nucleotide exchange factor 2)
- PTPRF (protein tyrosine phosphatase receptor type F)
- VDAC1 (voltage dependent anion channel 1)
- PODXL (podocalyxin like)
- S100A6 (S100 calcium binding protein A6)
- HMGB1 (high mobility group box 1)
- RPS13 (ribosomal protein S13)
- BASP1 (brain abundant membrane attached signal protein 1)
- MMP12 (matrix metallopeptidase 12)
- RPLP2 (ribosomal protein lateral stalk subunit P2)
- PDIA3 (protein disulfide isomerase family A member 3)
- ARPC2 (actin related protein 2/3 complex subunit 2)
- RRBP1 (ribosome binding protein 1)
- HLA-A (major histocompatibility complex, class I, A)
- BZW1 (basic leucine zipper and W2 domains 1)
- PGK1 (phosphoglycerate kinase 1)
- GOLGA4 (golgin A4)
- STK4 (serine/threonine kinase 4)
- RPL12 (ribosomal protein L12)
- NRIP1 (nuclear receptor interacting protein 1)
- PTPN1 (protein tyrosine phosphatase non-receptor type 1)
- KHDRBS1 (KH RNA binding domain containing, signal transduction associated 1)
- RABGEF1 (RAB guanine nucleotide exchange factor 1)
- LOC112694756 (uncharaterized LOC112694756)
- RPL37 (ribosomal protein L37)
- WDR45B (WD repeat domain 45B)
- HSPA5 (heat shock protein family A (Hsp70) member 5)
- ANKRD28 (ankyrin repeat domain 28)
- CCND1 (cyclin D1)
- RPS24 (ribosomal protein S24)
- SCFD2 (sec1 family domain containing 2)
- LMAN1 (lectin, mannose binding 1)
- ABCA1 (ATP binding cassette subfamily A member 1)
- RPL34 (ribosomal protein L34)
- TUBB (tubulin beta class I)
- SEPTIN7 (septin 7)
- PFN1 (profilin 1)
- HM13 (histocompatibility minor 13)
- ZFP36L1 (ZFP36 like 1 zinc finger CCCH-type)
- BTG1 (BTG anti-proliferation factor 1)
- CXCL8 (C-X-C motif chemokine ligand 8)
- ZFR (zinc finger RNA binding protein)
- SENP5 (SUMO specific peptidase 5)
- RPL30 (ribosomal protein L30)
- GCC2 (GRIP and coiled-coil domain containing 2)
- RPS21 (ribosomal protein S21)
- PLIN2 (perilipin 2)
- RPL26 (ribosomal protein L26)
- NAV1 (neuron navigator 1)
- RBMS3 (RNA binding motif single stranded interacting protein 3)
- CAPZA1 (capping actin protein of muscle Z-line subunit alpha 1)
- UBA6 (ubiquitin like modifier activating enzyme 6)

Gene set: Bestatin (hydrochloride)_J82
Bestatin (hydrochloride) perturbation in J82 cell line (Tahoe Therapeutics)
